A549 VELIPARIB 10NM 24H
Homo sapiens, Enrichr library Sciplex Drug Perturbation Signatures 2025

Set type: genes differentially expressed after treatment with a drug or compound
Resource: https://jaspar.elixir.no/

Up-regulated or higher (500):
ABCC1, ABCC4, ABL1, ABL2, ABLIM1, ABR, ABTB3, ACADVL, ACLY, ACTN4, ACTR2, ADGRA3, ADNP, AGAP1, AGPS, AGR2, AKR1B1, AKR1B10, AKR1C1, AKR1C2, AKR1C3, ALCAM, ALDH1A1, ALDH2, ALPK1,
ANKH, ANKRD11, ANKRD12, ANP32A, ANXA1, ANXA2, ANXA4, APLP2, APP, AREG, ARHGAP18, ARHGDIA, ARID2, ARID4B, ARIH2, ARL4C, ARPC1B, ASPH, ASPM, ATAD2, ATAD5, ATG10, ATL2, ATL3, ATP2B1,
ATP2B4, ATP2C1, ATP9B, ATRX, ATXN7L1, AVPI1, BAZ1B, BAZ2A, BICDL1, BLTP1, BLTP2, BRCA1, BRCA2, BRI3BP, BRIP1, BRMS1L, BSG, BTBD3, BTBD9, BZW1, C1D, CA12, CACNA2D1, CALM1, CALM2,
CAMKMT, CANX, CAP1, CAPNS1, CARD6, CBX1, CCDC82, CCND1, CCNY, CCT7, CD81, CDC73, CDIN1, CEBPZ, CELF1, CEMIP2, CENPB, CENPF, CENPP, CEP128, CEP85L, CHCHD10, CHCHD2, CHD6, CKAP5,
CLDN2, CLPX, CMC2, COPS3, COX10, COXFA4, CPLX2, CPSF1, CRBN, CTSB, CUEDC1, CWC27, CYB561, CYBA, CYP4F3, DCAKD, DCBLD2, DCLK2, DDHD1, DDX17, DHX36, DIAPH1, DIAPH3, DIP2B, DLG1,
DLG5, DNAJC3, DNAJC5, DNASE2, DNM2, DOCK1, DOCK9, DTL, DZIP1, ECE1, ECT2, EFL1, EGFR, EHD1, EHMT2, EIF5AL1, ELF3, ENO1, EP300, EPB41L1, EPDR1, ERC2, ERCC6L2, EVL, EXOC6B,
FANCA, FANCI, FARS2, FEZ2, FKBP4, FLNA, FMN1, FTL, GABPB2, GAPDH, GATAD2B, GCLC, GCLM, GEN1, GGNBP2, GLG1, GMCL1, GNA12, GNB1, GNPDA1, GPAT3, GPBP1L1, GRIN2B, GSTP1, HADHA,
HAT1, HCFC1, HECTD1, HERC4, HM13, HMGCS1, HMMR, HNRNPA2B1, HNRNPR, HP1BP3, HPCAL1, HSDL2, HSP90AA1, HSP90AB1, HSPB1, HSPBP1, HSPH1, IGF2BP1, IGF2BP3, IGSF1, IL6ST, ILF3, IMMP2L, INHBB, INPP4B,
INTS6, IQGAP1, IRAK1, ITGB1, ITGB5, JKAMP, JUP, KAT6B, KATNIP, KCTD13, KDELR1, KDELR2, KDM5C, KHDC1, KIAA0586, KIF14, KIF18A, KIF20B, KIF23, KLF12, KPNB1, KRT18, KRT8, KTN1, LARP1,
LARP4B, LASP1, LBR, LDHA, LGALS3, LIMD1, LMAN1, LMNA, LOC112694756, LONRF2, LPCAT3, LPIN1, LRIG1, LRP10, LRP6, LRRC8A, LTN1, LURAP1L, MAML2, MAP2K1, MAPKAPK2, MARCKS, MAST4, MASTL, MAVS,
MBD4, MBOAT1, MCPH1, MDFIC, MDH1, MED13L, MEIS2, MGST1, MIDN, MIER1, MIS18BP1, MKI67, MLEC, MMAB, MORC4, MPG, MPHOSPH10, MPHOSPH8, MPRIP, MPZ, MRPS34, MTCL2, MTDH, MYH9, MYL12B,
MYLK, MYO10, MYO5A, MYOF, NAP1L1, NAP1L4, NCOA5, NCOA6, NDUFA2, NEDD8, NFKB1, NOL10, NOLC1, NPC1, NRCAM, NSD1, NUDT5, NUMBL, NXN, OLA1, PA2G4, PACSIN2, PANK2, PAPOLA, PARD3,
PARD6B, PARN, PBX1, PCGF6, PCMT1, PCNP, PCNX1, PCSK5, PDE10A, PDS5B, PEAK1, PEBP1, PEPD, PFN1, PHGDH, PIEZO1, PKM, PLCH1, PLEC, PLEKHA1, PLEKHA6, PLOD2, PLP2, PNPT1, POFUT1,
POLA1, PPA1, PPHLN1, PPIG, PPM1B, PPME1, PPP1CA, PPP1R12B, PPP1R21, PPP3CA, PRAG1, PRDX1, PRDX5, PROCR, PRRC2B, PRRC2C, PSMA1, PSMA7, PTK2, PTPRA, PYGB, RAB10, RBBP8, RBL1, RBM25,
RCC1, RDX, REXO2, RFK, RHOBTB1, RHOC, RNASEK, RPL15, RPL19, RPL28, RPL29, RPL35, RPL37, RPL37A, RPL8, RPLP1, RPLP2, RPRD2, RPS12, RPS2, RPS29, RPS4X, RPS8, RPS9, RPSA,
RTF2, RTN3, RYBP, S100A10, S100A4, SCAMP3, SENP6, SERPINE1, SET, SF3A3, SFPQ, SFTPA2, SFXN1, SHC1, SIK3, SLAIN2, SLC12A2, SLC19A1, SLC1A5, SLC37A3, SLC3A2, SLC4A2, SLC6A6, SLC7A5, SLC7A7,
SLIT3, SLTM, SMARCA4, SMARCC1, SMC3, SMG1, SMIM44, SMYD3, SNRPB, SNX6, SON, SOS1, SPIDR, SPSB1, SPTLC1, SQLE, SRFBP1, SRP72, SRPK1, SSH2, SSR2, SSR3, STAM, STAT3, STIP1,
STK24, STK35, STOM, STRBP, STX2, SUSD1, SYNE1, TACC3, TAGLN2, TANGO6, TAPBP, TBC1D23, TBC1D5, TBK1, TCF12, TEAD1, TGFB1, THADA, TIAM2, TICRR, TIMD4, TMEM11, TMPO, TMSB10, TNPO1,
TNPO3, TNRC18, TNS3, TOB2, TOP2B, TOP6BL, TPI1, TPST1, TPX2, TTC3, TUBA1B, TXNRD1, UBAP2L, UBASH3B, UBB, UBL4A, UBQLN1, UBR3, UBTF, UGDH, UIMC1, UROS, USP34, USP48, USP9X,
VARS1, VPS13B, VPS72, VWA8, WDHD1, WDR33, WDR43, WDR72, WWC3, WWP2, XRCC3, XRCC6, YIF1B, ZDHHC5, ZER1, ZFAND3, ZFAND5, ZFR, ZFYVE28, ZMPSTE24, ZMYM2, ZNF367, ZNF609, ZNFX1, ZNRF3

Down-regulated or lower (499):
AAGAB AARS1 ABCC3 ACACA ACAD10 ACBD6 ADAM17 ADAM9 ADGRG6 AFF4 AGFG1 AHNAK AK1 AKAP10 AKAP12 AKT3 ALDH3A1 AMFR ANK3 ANKFY1 ANKIB1 ANKRD27 ANKRD28 AOPEP AP2B1
AP3B1 ARFGEF2 ARFGEF3 ARHGAP12 ARHGAP24 ARHGAP26 ARHGEF28 ARID1A ARIH1 ARL8B ARSL ASAH1 ASAP1 ASH1L ATG14 ATP1B3 ATXN2 ATXN7 AUH AUTS2 AVL9 AXL B4GALT1 BABAM2 BAIAP2L1
BAZ2B BCAS1 BCAS3 BCL11B BICC1 BIRC6 BMERB1 BMPR2 BOD1L1 BORCS5 BPTF C5 CABIN1 CACNA1D CADM2 CAMK1D CAPZA1 CARM1 CBX5 CCDC14 CCDC91 CD55 CDC27 CDC42BPA CDK19
CDKL5 CEACAM6 CENPK CEP170 CEP290 CHN1 CLIP1 CLIP4 CLMN CLNS1A CLTC CMTM8 CNNM2 CNTN1 CNTNAP3B COG4 COPA CORO2A COX5A CP CPEB4 CREBBP CRIM1 CRK CSGALNACT1
CSTPP1 CUX1 CYRIB CYSTM1 CYTH3 DCAF6 DDX5 DENND4A DENND4C DHRS3 DNAAF9 DNAJC1 DNAJC16 DNM1 DOCK10 DSCAML1 ECI1 EEF1D EEF2 EFNA5 EHBP1 EIF2AK2 EIF2AK3 EIF3A ENAH
ENOSF1 EPC2 EPN2 EPS8 ERBIN ERC1 ETFA ETNK1 EVA1C EVI5 EYA4 FA2H FAM107B FAM222B FCGBP FCHO2 FER FGD6 FKBP5 FLNB FN1 FNBP1 FNBP4 FNDC3A FNDC3B
FOSL1 FRMD3 FSTL4 FUS GABPB1 GABRB3 GCNT3 GFPT1 GIGYF2 GIT2 GLI2 GLIS3 GNAQ GOLGA4 GOLM1 GOSR1 GPATCH8 GPCPD1 GPRIN3 GRB2 GRID1 GSE1 GSPT1 GSR GTF2IRD1
GYS1 H2AC6 HDLBP HELZ HIPK2 HKDC1 HNRNPC HNRNPF HNRNPU HSD17B12 IARS1 IFNAR2 IGF1R IGSF11 IL18 INTS9 IPO7 ITCH JAK1 JMJD1C KANSL1 KCNT2 KCTD1 KDM5A KIF13A
KIFC3 KLF3 KLHDC4 KLHL8 KRIT1 LARP4 LCLAT1 LDLR LDLRAD4 LGR4 LIMCH1 LIMS1 LPAR1 LPGAT1 LPP LRMDA LRPPRC LRRK1 LSM14A LYPLA1 MAGI2 MAML3 MAP3K13 MAP3K14 MAP3K2
MAP3K20 MAP4 MAPKAP1 MARCHF7 MCM8 MCU MDN1 METTL16 MFHAS1 MGA MGLL MKLN1 MLXIP MORF4L1 MPP3 MRPL13 MSH3 MSI2 MSRB3 MTFR1 MTHFD1L MTMR3 MUC13 MUC5B MUSK
MYO1D MZF1 N4BP2L2 NCOA1 NCOA2 NCOA7 NCOR2 NDUFV3 NEDD4 NF1 NFAT5 NFIA NFKBIZ NHSL1 NINL NIPBL NOVA1 NPAS2 NQO1 NR1D2 NR6A1 NT5C3A NUFIP2 NUP62 OGA
OPHN1 OS9 P4HA3 PAAF1 PAFAH1B1 PALLD PANK3 PAPPA PARD3B PATJ PCBP2 PCDH9 PCDHB16 PCED1B PDCD6IP PDE1C PDE3A PDE4D PDE7A PDE7B PDIA5 PDLIM5 PDPR PDSS2 PER2
PGAP1 PGRMC1 PHACTR2 PHLDB2 PHYKPL PICALM PIGB PIGF PIK3CB PIKFYVE PITPNA PKIG PKN1 PKN2 PLA2G4A PLCB1 PLEKHA5 PLEKHH2 PLEKHM3 PLIN4 PLOD3 POLR1A PON2 PPARG PPIB
PPP2R5C PPP3CC PPP4R3A PPP6R1 PPRC1 PRKCA PRPF3 PRR11 PTAR1 PTGR1 PTP4A1 PTP4A2 PTPN12 PTPRM QRICH1 RAB1A RAB3GAP2 RAB5A RABEPK RABGAP1 RACK1 RARRES1 RB1CC1 RBBP6 RBFOX3
RBM15 RBM26 RBM39 RBMS2 RBPMS RCOR1 REV3L RHOA RHOF RHOQ RHPN2 RNF169 RNF19A ROCK2 RPL4 RPL7A RPS18 RPS19 RSL24D1 RUFY1 SBF2 SCAF11 SCAF8 SCARB1 SCML2
SCN9A SEC63 SEPTIN6 SEPTIN9 SERPINA2 SETD5 SF3B1 SFMBT2 SGMS1 SH3PXD2A SH3PXD2B SHANK2 SHLD2 SIDT1 SIPA1L1 SLC20A2 SLC22A3 SLC35B4 SLC35F3 SLC38A1 SLC38A2 SLC45A4 SLC7A1 SLC7A11 SMAD2
SMAD3 SMARCA1 SOS2 SPATA7 SPIRE1 SPPL2A SPTBN1 SQSTM1 SRGAP1 SRSF4 ST3GAL4 ST6GAL2 STK38 STRN3 STT3B STXBP5 SUGP2 SUPT16H SVIL TACC1 TAF15 TAOK1 TBC1D8 TBL1XR1 TENT2
TENT4B TFPI TFPI2 THRB THSD4 THSD7A TM4SF18 TMCC1 TMEM156 TMOD3 TMPRSS4 TNFAIP8 TNFRSF10B TNRC6A TNRC6B TOM1L1 TP63 TPCN1 TPM4 TRA2B TRAF3 TRAPPC9 TRIO TRPC4AP TSPAN14
TTC19 TTC28 TTLL10 TUG1 TUT7 UBAP1 UBC UBE2E1 UBE2E2 UBE2G1 UBR5 UGGT2 UNC13A URI1 USP15 USP3 USP36 USP53 USP8 UTRN VAC14 VAV3 VCL VCP VKORC1L1
VMP1 VOPP1 VPS54 VSIG10 WNT7B WWC2 WWOX XIAP XPO4 YWHAE YWHAG YWHAQ YWHAZ ZBTB20 ZCCHC7 ZDHHC17 ZFHX3 ZFYVE9 ZNF207 ZNF331 ZNF518A ZNF638 ZNF652 ZZEF1
